Organism: Homo sapiens
Source: Harmonizome dataset NIBR DRUG-seq U2OS MoA Box Gene Expression Profiles
Set type: drug perturbation
Association: gene-drug perturbation associations by differential expression of gene following drug perturbation
Measurement: gene expression by RNA-seq

Increased expression (64):
- RPS27 (ribosomal protein S27)
- RPLP2 (ribosomal protein lateral stalk subunit P2)
- RPLP1 (ribosomal protein lateral stalk subunit P1)
- RPL38 (ribosomal protein L38)
- ROMO1 (reactive oxygen species modulator 1)
- RPL37A (ribosomal protein L37a)
- RPL35A (ribosomal protein L35a)
- RPS15A (ribosomal protein S15a)
- COX6A1 (cytochrome c oxidase subunit 6A1)
- RPL31 (ribosomal protein L31)
- RPL37 (ribosomal protein L37)
- COX8A (cytochrome c oxidase subunit 8A)
- ATP5MF (ATP synthase membrane subunit f)
- MTLN (mitoregulin)
- FAU (FAU ubiquitin like and ribosomal protein S30 fusion)
- SELENOW (selenoprotein W)
- MT1E (metallothionein 1E)
- TMSB10 (thymosin beta 10)
- COX5B (cytochrome c oxidase subunit 5B)
- RPS14 (ribosomal protein S14)
- S100A6 (S100 calcium binding protein A6)
- RPS19 (ribosomal protein S19)
- RPS15 (ribosomal protein S15)
- COX6B1 (cytochrome c oxidase subunit 6B1)
- SHISA5 (shisa family member 5)
- RPL18A (ribosomal protein L18a)
- SNRPD2 (small nuclear ribonucleoprotein D2 polypeptide)
- ATP5F1E (ATP synthase F1 subunit epsilon)
- RPL19 (ribosomal protein L19)
- TALDO1 (transaldolase 1)
- C19orf33 (chromosome 19 open reading frame 33)
- RPL36 (ribosomal protein L36)
- TMEM258 (transmembrane protein 258)
- UBB (ubiquitin B)
- NDUFA9 (NADH:ubiquinone oxidoreductase subunit A9)
- UBC (ubiquitin C)
- RPL39 (ribosomal protein L39)
- ANXA2 (annexin A2)
- UQCR10 (ubiquinol-cytochrome c reductase, complex III subunit X)
- RPL35 (ribosomal protein L35)
- PSMB6 (proteasome 20S subunit beta 6)
- ATP5ME (ATP synthase membrane subunit e)
- SYPL1 (synaptophysin like 1)
- RPS3 (ribosomal protein S3)
- SERF2 (small EDRK-rich factor 2)
- RPL41 (ribosomal protein L41)
- S100A2 (S100 calcium binding protein A2)
- IFITM3 (interferon induced transmembrane protein 3)
- UBL5 (ubiquitin like 5)
- RPS29 (ribosomal protein S29)
- UQCR11 (ubiquinol-cytochrome c reductase, complex III subunit XI)
- POLR2L (RNA polymerase II, I and III subunit L)
- RPL28 (ribosomal protein L28)
- LGALS1 (galectin 1)
- RPS21 (ribosomal protein S21)
- NDUFA3 (NADH:ubiquinone oxidoreductase subunit A3)
- ATOX1 (antioxidant 1 copper chaperone)
- RPS10 (ribosomal protein S10)
- NDUFA13 (NADH:ubiquinone oxidoreductase subunit A13)
- C19orf81 (chromosome 19 open reading frame 81)
- RPL18 (ribosomal protein L18)
- EIF5AL1 (eukaryotic translation initiation factor 5A like 1)
- A1BG (alpha-1-B glycoprotein)
- COX7C (cytochrome c oxidase subunit 7C)

Decreased expression (5):
DNMT1, TLN1, RBM12, EPS15, MCM3

Set: BD-27-CC87_0.01uM
Dose=0.01uM, Amlexanox, Mediator Release Inhibitors targeting S100A12, S100A13 (Novartis, 2161)
Link: https://pubchem.ncbi.nlm.nih.gov/compound/2161
